Gene set: CRCGN017_MCF10A.TP53.M_24H:J01
Species: Homo sapiens
Database: Harmonizome dataset Carcinogenome Chemical Perturbation Carcinogenicity Signatures
Description: 2-chloro-p-phenylenediamine sulfate 99.8 um perturbation at 24 h in MCF10A.TP53.M (Carcinogenome)
Set type: small molecule perturbation
Association: gene-small molecule perturbation associations by differential expression of gene following small molecule perturbation
Measurement: gene expression by L1000 assay

Increased expression (1000):
HMOX1, GLRX, TICAM1, RAP1GAP, PTGS2, ABHD4, TXNRD1, KLHL21, CHIC2, TIMP2, WIF1, SQSTM1, MYL9, MTHFD2, CHAC1, ARHGEF2, DNAJB9, RELB, WDR7, DNAJB2, MACO1, TRIB1, TP53BP2, CEBPG, SPATA2L,
CCDC92, ETS1, SPAG4, NDEL1, PMAIP1, WFS1, GARS1, PHKG2, CADM1, ALOXE3, UBQLN2, CSRNP3, KCMF1, ANKRD11, CPLX3, ZC3H12A, COL8A2, LIN37, LOC128125814, MSX2, CSRNP2, RBP4, MAFG, TTLL7, GCC1,
TUFT1, PPP1R15A, KCTD14, LYN, RNF122, PPP2R5B, DUSP14, IFRD1, DLGAP4, CYSLTR2, ATF3, KEAP1, UGDH, ZNF222, KDM6B, AIPL1, ZNF804A, DLX5, AVEN, GAREM1, TNFAIP8L2-SCNM1, TAC3, NUCB2, TNN, CEBPE,
EIF5A2, LARP6, NUPR1, STIMATE, GFPT1, SLC28A3, CARS1, KLC3, TES, ST3GAL1, FCER1G, SNAI1, MOSPD1, DDX10, GRIN2A, KRT83, KCTD5, KCNE2, RND1, GPATCH2L, UNC13A, STX5, DNMT3A, DUSP8, IL26,
CA5B, PPP1R13B, ZNF423, PHEX, ARMCX3, FGF5, VPS11, SLC9A1, ABCC1, PCK2, PODNL1, PTPN4, ELL, ALAS1, PACS1, YIPF1, SH3BP5, GPR75, EIF2AK3, SEMA5A, MMAB, TRIB3, LGI1, ERO1B, CELA2B,
ANKRD44, P2RX3, CLCN4, AP1G1, TESK1, PCDHGB5, GRPR, TMEM40, HYOU1, SPSB1, CERS4, RGS16, HPSE2, IL22, OSGIN1, RFX3, ARMCX5-GPRASP2, SARS1, TXNL4B, BBC3, ERBB4, RASAL1, SLC3A2, ENTREP2, STC1,
CAB39L, ZNF415, ADAP2, KRTAP1-1, AJAP1, RNF103, H2BC11, CCPG1, IGFBP3, ZXDA, FHL2, MUC13, CLN8, NXF3, ZNF165, GPC1, OR10H3, UNC5B, PGPEP1, DOCK5, CYP4F11, ZXDB, PRAMEF10, PPFIA2, REXO2,
BRINP1, TEAD3, ZRSR2, PDE1B, TTBK2, CACNA2D2, CRISP3, FGF20, WNT5B, CREB3L1, CYP26A1, RYBP, DCSTAMP, GNL1, CA4, RUNX1, CPQ, CSPP1, CIRSR, SPTLC2, SLC30A4, ENPP1, KCNJ2, IQSEC2, H1-0,
RUSC2, KERA, FICD, ABL2, ZNF682, EMSY, DNAJC3, EMILIN2, VSX1, NXPH4, FRMPD4, FGF4, GABARAPL1, IFT54, GREM1, ZNF10, HIVEP1, KLHL24, NCK2, BARX1, CABP5, ACVR1, PPP1R14D, CCDC71, CRX,
NHLH1, RAB6B, SGCD, CPLANE2, PYHIN1, CAMTA2, MAGEA8, CA6, VCPIP1, RMC1, STC2, CHD6, KDM6A, CRYBA4, DFFA, HNRNPC, SYN2, RRAGC, PTHLH, PSG2, ADAMTS12, DNASE1L2, CNPY4, SPIN2A, GADD45A,
UNKL, ASNS, IL22RA1, CHRNA10, MAP1LC3B, DYNC1I1, CSNK1E, ANGPTL2, ZMYM5, EYA3, PRH1-TAS2R14, HECTD3, CX3CR1, SNAP29, FCHO1, PLEKHM2, RASL10A, RIMS3, SYNC, NRG1, PLEKHF1, STX4, TMEM184B, WIPI1, KLF8,
ADAMTS5, PPEF1, SMURF1, SLC20A2, CRYBB1, DYRK3, H2BC3, REG1A, RAB21, RGL4, AEN, CDPF1, DOP1B, TAAR5, SLC25A30, SYNPO2, TMPRSS5, TMC7, OSER1, PPARD, ADCYAP1, LCOR, ZNF426, PCYT1B, PAOX,
PHF20L1, FRMPD1, TRAPPC14, OFD1, GNGT1, RASA2, ZMIZ1, PRSS3, ZNF154, AARS1, B3GNT3, CDKL3, ALX3, ONECUT1, ADAMTS2, IL33R, ARID3A, DNAH2, FSHR, TSPO2, CALCOCO1, TAS2R9, PRSS22, PAF1, BTBD7,
COPZ2, CDH12, COLGALT2, PIGU, RLF, PRDM9, ISG20, PDE6H, CIBAR1, STBD1, KLK1, ZNF80, CDSN, PDZD7, SPON2, PLA2G2F, PRDM1, GTPBP2, GHRH, ENAH, FUT1, KLF13, DCAF13, ZNF254, OLAH,
PRKACG, ARHGAP25, KALRN, ZNF136, INPP5K, GPX2, TAF1B, BSDC1, IRGQ, ACVR2A, OTUD7B, GCM2, FGF22, DYNC1LI2, SH2D3C, ASCL3, NQO1, CATSPERB, ATOSB, SLC7A11, GPR45, HEPH, SCGB2A2, UBE2G1, TREM2,
NKX3-2, PSG3, EVA1B, CACFD1, GDPD3, GFOD1, H2BC21, OVOL1, PTP4A3, HERPUD1, EXOC6B, EPHA7, PCDHB8, KIF26B, MUC3B, CMKLR2, GDI1, PDGFRB, PSG5, HDAC5, OR1E1, KDM5C, NPC1, MORN1, ELAVL3,
ESS2, SPINT1, RPA4, PTPRN, LALBA, CACNA1C, SLC7A2, TEP1, PLEKHM1, MOGAT3, PDE12, AGPAT4, SEMA6B, TRPV6, COL14A1, NHERF4, TRPV5, NGF, DAB2, EGF, DRD1, OR2H1, KCNK1, TENT4A, INHBE,
NOCT, SPATA31C1, STYK1, PLIN2, AP4E1, LINC02854, CDH9, CYTH3, WNT7A, MAG, PCDHB1, MAGEB3, DERL1, KIR3DL1, THPO, ZFHX4, OTUB2, RFPL3, OR2C1, FLNC, TEX12, DDX27, LGI2, ANO2, SCN4A,
WASHC5, PSMD2, ZNF91, LRRC2, EPHA3, OPRK1, USP47, PF4V1, TCP10L, NPFFR1, USP29, CETN1, CRCP, CACNA1S, SEC14L5, C3AR1, IFNW1, ZNF81, DGKB, OSBP, CLIP3, JCAD, CHRNB4, CNMD, EFNB3,
MYH14, RBPJL, TRIM13, H2BC17, OMG, BET1L, TBX6, ADRA2C, RIPPLY3, GNAT1, DPEP1, VPS50, CCR9, GPR50, CNTN2, SCGB1D2, B3GALT2, FEZF2, SERTAD2, CERK, C6orf89, CLTCL1, NPHP1, CCNA1, BMPR2,
PGK2, MRC2, KISS1, ZNF613, TTC39A, IBSP, TCIRG1, ZNF235, SCN9A, HOXA3, ACTL6B, RGS4, IL11, CYTH2, HDLBP, RCBTB2, MAP4K2, ZNF214, LRRN2, GJA1, FSCN2, GID4, HUNK, KIF5A, TAS2R16,
MC3R, ZNF257, PRTN3, DAGLA, SEPTIN5, LMAN1L, RUNX1T1, SPACA1, GPR153, ARC, RAB3GAP1, PDE1C, TEX13A, A4GNT, MBTD1, GFM1, PACC1, IMPG2, ARPIN-AP3S2, LEFTY1, MOCS1, IMPG1, ACR, KLHL26, CNKSR2,
KIR2DS4, ARL4D, CYRIB, HRK, OR12D3, ZNF471, ADGRD2, CALCR, PLAUR, ITPKC, EPS8L3, USH2A, OR7A10, AMN, CFAP68, IER5, KCNJ5, SLC4A5, ROGDI, ACAN, MRAS, MAFF, ZNF586, CLDN17, OR2B6,
GNB3, ADAM2, CLDN4, JHY, DLX2, FAM135A, TSBP1, R3HDM4, PIM2, SIRT1, CLDN14, DLGAP2, ZNF764, HABP2, CAPN9, IQSEC3, IFNA5, HTR1E, ZNF442, CRYGB, NECAB2, VGLL4, IL23A, LRRC41, NR4A3,
TTC21B, MON1B, PCDHGA9, LRP10, MLLT11, CDC42EP1, ATPAF2, EFHD1, MASP1, ATP8B3, CCDC9, DOHH, CTSL, CELF3, XIAP, ZNF674, AKAP9, CCDC30, ZSCAN2, KRTAP5-3, GPR32, NFKBIB, PAX4, PRRC2C, GHSR,
PAX8, EML1, NGB, INSR, TANC2, ZNF197, IGSF1, ZNF345, LRIG2, PSORS1C1, SLC6A9, MXRA8, KRT34, PRELP, HSPA13, HIC2, CD248, TXNL1, PDGFRA, KIR2DS2, RALA, TBR1, GPR21, APOBR, ULBP1,
CACNG3, ESM1, VAMP1, SHISAL1, TAS2R13, NR2C2, INS, AGAP2, PROP1, ATP4B, MMP3, KRT12, RNF25, ZNF362, SLC1A4, MAP1B, CAPN11, ESRRG, RPS6KA6, ZNF440, VRTN, HYI, FZD8, FGF23, TMEM212,
BICRA, LMTK2, PPP4R4, CPSF4, SLC2A1, SLC12A4, CDC34, SHOX, LOC102725023, ILRUN, GAN, RSF1, ZNF155, SLC2A11, FAAP24, FABP2, AMOTL2, SPTA1, TERF2IP, DGKG, FFAR3, CLK3, TRIM45, ADM, GPR176,
ZFPL1, ITGB7, RUNDC3A, LOC100652777, PLAAT2, NR5A1, FKBP6, F2RL2, SOX9, SLC1A7, SLC2A4, FST, ARSA, ELF5, RIOK3, EXO5, H2BC15, FGF1, FAM246A, CDKL5, ERV3-1-ZNF117, TOLLIP, RHD, TMEM143, EPHX1,
OXSR1, GRM3, CD160, ARSF, MAP3K20, FBXW10B, PEX5L, PROZ, EFCAB6, PHGDH, FETUB, CIAO3, MAP2K3, PPP3R1, PRSS50, TBC1D8B, DRP2, ZNF701, NALF1, SEMA4A, LRRK1, B3GALT4, HOXB1, TTC22, ARVCF,
SYT1, EXD3, SLC39A2, OPN1MW3, BIRC7, TWIST1, CTXND1, GLRA3, SEMA3E, EFR3B, DNAJC28, VPS37C, GRM5, CDKN2AIP, PDHA2, CYP2W1, GJB4, CHRNG, SIRT4, IRF1, TAPT1, POM121, MAPK6, MYH4, BMP15,
GNRHR, TAS2R3, OPLAH, NXPH3, ST8SIA3, KRTAP9-9, MAPRE2, PSG7, BTRC, GPRASP1, PDXDC1, CDIP1, KRTAP2-3, AFF4, WRNIP1, DOC2B, PRKG1, HSPB3, TRMT61A, PSEN2, NFKBIE, SLC26A3, SELENBP1, ADCY2, MEF2B,
RHCE, PDE6C, GBA1, RNLS, RNF17, PARD6A, NHERF2, KATNIP, TAS2R10, NSUN7, CLDN7, DNAI4, TESK2, KLHL36, ADCY10, AMELX, MAPK12, PLEKHA6, MZB1, CAMSAP2, DNAJC6, TGFB1I1, CYSLTR1, KIAA0319, GCG,
IL25, TULP2, JUND, HPCAL4, DOK5, GLRX2, SLC8A2, SRF, HTR1D, KRT23, RUBCN, PTPN21, RNF39, LOC114841035, UBQLN3, FZD10, TIMM44, EGR4, ZFPM2, CACNA1B, ADAM21, WNT8B, GYPE, SSTR3, NPPA,
TMEM53, TNFRSF11A, ADRA2B, CCNH, SLC31A2, LMX1B, MC5R, PKDREJ, VEGFA, LOXL1, CSGALNACT2, PTCD1, HTR3B, RDH8, MEF2D, RTN2, STXBP5L, CCDC186, CDKL1, OR10J1, IST1, SPOCK3, ZNF157, DOT1L, PLEKHO2,
MLNR, INHBA, TEX15, KCNA10, TLN2, TBX5, PDGFA, SLC39A7, TPH1, CPTP, PTGDR2, CCDC121, NCR2, TRHDE, FBN2, MPPED1, TRIM49B, TAF4B, VN1R1, NFATC4, KLRF1, KLF3, OR2W1, GDAP2, STON1-GTF2A1L,
RGS6, ZIC4, KCTD17, IER3, LRAT, DDAH1, P4HA2, ZNF394, NR0B2, KANSL1L, LMF1, RAD21L1, COLEC10, SSTR4, H1-2, MID2, CREB5, DUSP21, PNLIPRP1, GPLD1, NCF2, PAWR, EHD1, THRB, PCDHA6,
KCNG2, TPST2, GUCA2A, PLA2G4A, COL6A2, CHRM2, SGCA, GALR2, DUSP28, SLC5A1, GDAP1L1, OR1E2, FGF12, ADORA1, TBC1D17, NCR1, ULK1, GALNS, RPE65, SYNJ2, HOXC5, GUCA1B, KDM7A, EMX1, TUT1,
LUC7L, MIMS2, GRIK4, PPP1R9A, GRIN2B, CAMKV, VEGFC, GCM1, KCNH1, KCNH6, OSR2, THEMIS2, REL, SPI1, BAK1, GFRA4, ABHD8, GNAT2, ABCD1, TRAPPC6A, PMFBP1, PDE5A, GDPD2, RAVER2, TULP1,
PLEKHG6, MTMR10, SYP, AKAP5, CYB5R2, APOE, CEACAM4, PSG9, MYO16, ZNF668, PKD2L2, MAPK8, PLPPR4, PHF14, PLCH1, AFF2, HSF4, TUBA8, IL1RAPL2, NACAD, TBXA2R, ETV6, IFNA7, AGBL3, RBM41

Decreased expression (1000):
UQCR10, CDC20, UBE2C, CCNB2, STMN1, CDK1, DCK, KIF14, CCNA2, DDIT4, TOP2A, DLGAP5, PCNA, HMMR, KIF20A, PLK1, C1QBP, HDAC2, CDC25B, PSME1, TIMM9, BIRC5, MAD2L1, CENPA, POLE2,
SUV39H1, LBR, MRPS7, ASPM, PSMG1, NUP85, NIPSNAP1, NUSAP1, TARBP1, CDK4, SDHB, PSRC1, CD58, FABP5, ADI1, TACC3, CDKN3, FAM216A, TSEN2, AURKA, PARP1, C2CD5, TRIP13, LYPLA1, DEPDC1,
CDCA3, PBK, RPA3, MELK, ASF1B, RUVBL1, HJURP, NEK2, KIF11, HADH, OXCT1, ELOVL6, NEIL3, TTK, IARS2, MCM3, B4GAT1, PSMB8, MRPL58, GLOD4, TMX1, SPDL1, SNRPE, MDH1, CRYZ,
SELL, ITGB3BP, APPL1, PTTG1, MRPL16, PAXIP1, TSPAN6, MRPL33, SKIC8, VRK1, UBR7, MYC, SPAG5, ACOD1, CPNE3, PIMREG, CDC23, S100A4, MRPL3, KIF18A, TPX2, CDC25C, PMPCA, RBKS, FKBP3,
HMGB2, ACYP1, PUF60, KIF15, RACGAP1, RPL26L1, CHEK2, UBE3C, ICAM3, EZH2, FASTKD3, EAPP, NOL8, SLIRP, SLC35A5, SEMA4D, MRFAP1L1, POLR1A, CDC7, POLR3K, DUS1L, ETFB, ITGAE, CRTAP, CSTF3,
DARS2, GTF2A2, DERA, SPC25, PPA2, GEMIN2, MRPL17, G3BP1, ADH5, JPT1, MRPS16, XPO1, NAT10, CDCA4, NIT2, MSMO1, FKTN, MPZL1, GINS2, TDP1, OXLD1, KIF4A, GCSH, UBA3, CDC123,
PCBD1, ERCC6L, ACP6, TMEM50A, COQ2, POLA2, NDUFA8, SLC9B2, SRSF2, TRIM6-TRIM34, HNRNPA2B1, HSD17B10, CEP55, LRIG1, BOLA1, KIF23, NCAPH, NHP2, NLRP2B, EBNA1BP2, MTHFD1, MYCBP, MPHOSPH9, CETN3, POP5,
SUPT16H, COQ3, OXSM, NCAPG2, PRC1, NETO2, NUP37, RMI1, NHERF1, CKAP2, PUS1, LGALS3BP, STOML2, SIGMAR1, PDSS1, CBX3, BST2, HNRNPF, FIRRM, PYGL, MCM10, SNX17, BTN3A2, GCA, CYCS,
AKT1, GRSF1, MRPL46, THYN1, GATB, NME4, NEDD8, PRCP, PAFAH1B3, SRP9, MAT2B, ABCE1, HEATR1, ERAL1, CYFIP2, LAGE3, TBC1D16, UBP1, NDUFB6, TOMM6, SLC30A9, CCT7, RAD51C, NUDT6, SLC22A5,
GYS1, CENPU, SLC25A46, BACE2, TRMT5, MRPL12, PARP2, HOXA5, TNIP1, RPL39L, LSM3, MRPS33, RFC3, SNRPB, CSE1L, OSGEPL1, MRPL15, EPB41L2, RXYLT1, DNTTIP2, RUVBL2, UCKL1, PMS1, SSBP1, SDAD1,
U2SURP, TASOR, ZDHHC6, WDR12, ARL6IP5, FANCI, RAN, STX10, ARL6IP1, DNAJC15, HSPB1, FLOT2, MIS18A, CNDP2, COMMD8, SLC35F2, PSME2, TROAP, CDCA8, TMEM109, HSPE1, ANP32B, DTL, SPCS1, SPTLC1,
MGST2, TGFBR2, ZWILCH, TEFM, DHFR, RBM14-RBM4, CTSC, GALNT11, ERH, LSM4, PSMD10, SHCBP1, NDC1, FANCC, TSPAN3, ZNHIT3, SEPTIN7, CNPY2, SKP1, GGNBP2, GTF2H5, TIA1, SNRNP25, FBXL4, LDHD,
ACY1, FN3KRP, DDX46, SNX5, HDAC1, ARPC1A, OXA1L, TMEM33, NOL11, MNAT1, ENTR1, PDHB, TCEAL4, LYSET, RPP30, PUM2, PON2, SRSF7, SLC26A2, MCUB, RPP40, TPGS1, HACD2, CKS1B, LAP3,
HLTF, OIP5, SYNE2, MRPS35, SLC2A4RG, ZNF274, CPVL, PGAM4, GPSM2, SMC4, GGH, TMEM38B, UNC119B, STOM, FBXL5, GEMIN6, TUBG1, FEN1, FOXM1, RWDD3, PCMT1, HMGN1, SNUPN, PRKDC, PRKAG1,
PTCD3, FXN, TMPO, PRMT1, LMNB1, FASTKD1, TTC31, LOC124908558, KYAT1, HAUS4, AIMP1, SRSF3, UBE2M, ATG3, PSMA4, TFB2M, DTYMK, GET3, HPRT1, FSTL3, GLT8D1, HNRNPR, NSMCE4A, CUEDC2, PRPS2,
RPP25, XYLT2, ELAVL1, NUP205, G6PC3, HMGB1, F2R, SNX10, GPN3, COASY, ANP32A, BLCAP, DBF4, PHF2, DDB2, ADSL, ANXA7, ABHD10, SF3A1, HNRNPM, PFAS, ANXA2, HARS1, ALG6, ATP5PF,
RYK, PRMT5, MRS2, CAAP1, REEP5, ZNF83, XRCC5, PRKCH, SNRPD2, ANAPC5, SEPHS1, DCLRE1A, SELENOF, NEK4, PSME3, FKBP5, PSIP1, RNPS1, FRG1, TP53, RSAD1, TRIM28, BLVRA, LOC128966570, DDX50,
SMARCD2, HMGN4, CENPN, PPP1R8, CCT3, CBR4, MFF, APOO, POLR2F, HYAL2, SPPL2A, GATD3, SHQ1, MBIP, CENPE, ATP5PD, TSNAX, TIMM23, APEX1, USP33, NCAPD3, MCM6, SUMO4, MSN, HSDL2,
MAP3K6, NCAPG, NAT9, COG2, UBA2, VBP1, COPZ1, ATP6V1G1, SNRPG, CKLF-CMTM1, HEATR3, ATRAID, EXOSC9, C1GALT1C1, ATP5F1C, RBM23, ANAPC1, DHRS11, BRCA1, ATP5MC1, MRPS30, THOC7, CAPRIN1, SNX24, GTF2E1,
MCM5, RIOX2, TMSB10, NDUFA3, ALDH9A1, CYREN, MRPL42, NDUFB1, MYO5C, AKAP11, S100A2, BCS1L, BATF3, UNG, QDPR, TRAPPC11, MKKS, CCR7, NOP16, PALB2, KPNA2, MRPL39, DCTD, ARPC5, ACSF2,
SF3B3, SMARCE1, SUB1, TDRD7, KANSL1, PPP2R3C, ZNF783, LSM2, DEK, HERC5, IFITM3, PFKP, HNRNPK, INTS13, H2AZ1, DAG1, ELP4, OAT, ACSL1, UBE2E1, SEC23A, GPX3, MCMBP, PLS1, UTP20,
SEC23IP, IFITM2, POLDIP2, TXNDC9, KIF2C, SKA1, KIAA0586, PRUNE1, RESF1, DHRS4, RHOT1, MCRS1, PDCD6, HMGB3, MCM9, COX16, TMEM14A, BUB3, RBM47, MAT2A, CDK2AP1, PIK3R4, RRM1, PSMG2, DCPH1,
GGA3, CENPS-CORT, SDHC, CCNC, ZNF189, MED7, TSEN34, DOLK, COL4A2, LARS2, PTGES3, LAMTOR2, FBXW2, DPH2, ATOX1, ZBTB24, NPY1R, AXIN1, SET, TCEAL1, CABIN1, SAMM50, SNRPD3, HLA-DRB4, COMMD10,
SERPINB6, ANKRD10, PLAC8, CNIH1, EMC8, MCM7, TRMT61B, CUTC, BZW1, TUBA4A, YME1L1, ARL10, MLH1, METTL18, CTR9, FCER2, ANP32E, SNRPF, RTRAF, HSPA14, GNG10, RAB5C, NPC2, MED28, CASP8AP2,
ATP5MC3, COLGALT1, PEX11B, AURKB, SUCLG2, WDR1, THAP11, TRIM32, RNPEP, LANCL1, XPC, NUP62, NDUFB3, SRSF6, IFIT5, RTCB, SLC27A5, INPP5F, DZIP1, HDAC3, PM20D1, LRBA, TBP, RBBP4, TSPYL1,
CCT4, WDR11, NPR2, DHX29, PLGRKT, CCT5, TAF9B, TUFM, CHEK1, EVL, PRKAR1A, LARP7, CCL19, GALNT2, AGPAT5, WDR43, NPM1, PLK4, DNAJC24, DNAAF2, SYPL1, ZWINT, IPO4, APEH, PRKCB,
SUMO2, NELFB, BRD3, ZBTB25, STUB1, COA3, SDHAF3, UBB, PTMA, POLR2K, TMCO1, GPD1L, MCM4, PARG, ACTR10, GIN1, EIF4A3, RNF4, NPLOC4, SMYD2, B2M, CHL1, KRT10, ATP5PB, NPTN,
JPT2, TRAF1, PARP4, AKAP7, APIP, PHB1, TIMM13, PLP1, AP2M1, TRMT11, KRCC1, TUBA1B, SGPL1, POLE3, HNRNPAB, FBXO5, PRPF4, GET1, ECHDC1, NELFCD, SRSF9, PRPF39, TAF15, AP5M1, LY75-CD302,
RAB33B, PGM1, TMEM230, H3-3A, KDM1A, MTG1, POLR2L, TRIM44, DTD1, ATP5F1B, ECHS1, CAPN7, GSTP1, SPTSSA, SRSF1, NDC80, NIPSNAP2, IMMT, PARPBP, XPA, CENPM, NDUFA7, BORA, ATP5PO, CNBP,
ANAPC15, CKS2, NCOA4, EEF1A1, PA2G4, FXYD2, LSM7, ATP5MF, SULT1E1, PFDN1, ALDH18A1, PRELID3B, ACTR3B, LETMD1, NSA2, DCPS, NOP56, TCTN3, POLR2G, SRPX, CCNB1, LACTB2, TIPIN, EXO1, GRPEL1,
WDR3, PNPO, PSMA6, CSTF1, DHTKD1, ZNF226, TNS2, TTC27, RFC4, CDC42EP4, COX17, SPG21, NME1, CD81, BUD23, UCHL5, KDM3B, HACD3, UXT, DHX15, SLC25A10, AUH, CHRNA5, CST3, NAE1,
NUBP2, NNT, AK4, MATR3, TMEM43, GLB1, RPS4X, USP1, LTA4H, CTPS1, EIF4E, NBR1, DIAPH1, IMPDH2, QTRT2, RBL2, WDR77, EPHB2, S100A3, DCBLD2, JADE2, CRYL1, SASH3, TRAPPC12, ODF2,
RBMX, AIMP2, MMS19, ATP5F1A, RAI1, NFYB, CCNG1, TFB1M, MKI67, SLTM, VMP1, RPS17, ENOPH1, NT5C, ZBTB38, SLC25A13, POLA1, UBE2S, EIF3B, COX7A2, CETP, EXOC5, GOLPH3, IFI16, TCOF1,
NUP107, SNRPA, ITGA7, VDAC1, PEBP1, CCT6A, ABITRAM, XRCC6, RPS26, TMEM168, TP53RK, NDUFB2, PPP1CA, UTP18, PCF11, LAMC1, PRPSAP1, PXMP2, MRPL23, LSM6, NUP42, EIF2B1, PTPN3, LIPT1, COL4A1,
XPO6, SERPINA2, DGUOK, ITK, TMEM187, NUP54, MKRN2, PUS7L, CHRDL1, APRT, LCMT2, PCYOX1L, PIP4K2B, NOC3L, ARHGAP19, PAGR1, DENR, RRM2, SLC41A3, IRF2, GEMIN4, TAF7, RBM10, MED4, MED24,
CNTRL, PCLAF, MLH3, SLBP, NFU1, PRPF8, COMMD3-BMI1, CENPF, S100PBP, SPINK2, MTIF2, HNRNPH2, CAVIN2, SORL1, TOP2B, UQCRC2, GINS1, SH3TC1, SF3A3, HNRNPD, UQCRQ, RPS3A, NPM3, TEX10, NEMP1,
SNRPB2, AFG3L2, NASP, SYBU, MED23, KIF20B, KAT2A, GTPBP8, TMEM9B, HMG20A, NOLC1, NUCKS1, OAS1, RNASEH2A, TOMM22, CIRBP, HAVCR1, IDH3A, ZMYND11, SERBP1, PROS1, ANKRD17, RFC2, CAPZA1, POLR2H,
IDI1, RAB11A, RHOB, IFRD2, ADD1, IRF8, SCGB1D1, LAS1L, PCMTD2, SELENOW, MREG, CS, TMEM14B, ODAM, BMPR1A, EML4, CALM2, FASN, HMGN3, PCDHB11, ASF1A, PTGES, BCCIP, NUP43, DNAJC9,
RPL41, TRIP6, LDHA, LY86, NDFIP1, DDX5, RPS10, MDC1, UTP6, RPS2, RPL3, PPIA, TJP2, ACADM, RDH11, POLD1, LAPTM4B, CKAP5, RPL23A, SNX4, NCBP2, GRAMD1B, ANXA3, RWDD1, AMDHD2,
RPS18, MCCC2, DONSON, SORD, ATP1A4, MPHOSPH10, NMI, BCLAF1, HINT1, PITRM1, CMTM6, MRPS34, ECI2, FLNB, SIVA1, BBS1, GMFB, TMEM165, SPAG16, PPP1CB, ENO1, EIF4ENIF1, TM2D3, CETN2, PEX3
